# imatinib homo sapiens gpl96 gds3046 chdir

Organism: Homo sapiens
Source: Enrichr library Drug Perturbations from GEO 2014
Set type: genes differentially expressed after treatment with a drug or compound
Resource: http://www.ncbi.nlm.nih.gov/geo/

Up-regulated or higher (1376):
CPD, SAMSN1, DNAJC2, RAP1B, PRF1, NARS1, SRSF7, YWHAE, H2AZ2, ATP13A1, RNF126, PRPF31, NCAPD2, PHLDA2, POLR3B, ACACA, ATP2A3, TLE2, AU147889, ORC2, SKP2, MTX1, SNRPD2, TRAP1, EXOSC7,
ZNF239, TMEM259, NR2F6, LDHA, BUD23, TFAM, COTL1, PRR3, MTHFD1, WT1, CYB561, SOSTDC1, IER5, TRMT11, NOC3L, PGAM1, CUL1, VARS1, DHX9, HDGFL3, MELK, NF1, PTS, HIBCH, PNKP,
NDUFS6, KIF22, GCLM, ELAVL1, HYPK, HSD17B7, MEF2C, NOLC1, ITGB1, MECOM, CFHR1, FHOD1, BTBD1, HSP90B1, USP10, ODC1, CALM2, CAVIN1, EIF5A, PSMG1, TMEM33, BID, FUBP1, PRKDC, ARHGDIB,
LYRM4, STAR, ZYX, PSMD13, RIOK2, HBS1L, PFAS, ARL6IP1, SNRPD1, TRAF3, SEH1L, CAPN15, BHLHE40, TBPL1, CDC42BPA, AK2, SPTSSA, IGFBP4, SLC25A32, MRPL39, GCSHP5, PTMA, LDLR, GEMIN2, HMBOX1,
DNAJA1, TMEM158, MGAT2, DSG2, TMEM214, AIMP1, KPNB1, PDIA4, WDR12, POLR3K, SHQ1, SKIC8, 214001_X_AT, ARPC5, SETX, SRSF2, MUC1, GTF2E1, ALDOC, TXNDC5, WDR43, EXOSC5, RASGRP2, LRRC59, TRAF4,
CD3D, MRPS2, ZBTB11, RAB27A, PHB1, PPIB, CRYZ, CALM1, GSPT1, PHGDH, CKB, RRAGA, TSEN2, NOTCH1, SNRPG, NGRN, SRSF3, METTL1, UBA6, PIH1D1, TIPIN, NOAZFP, GCH1, PES1, SCG3,
PSMA4, PNP, TRMT1, LITAF, ACTL6A, PLIN2, ERH, TSPAN3, SNU13, ALG8, RHEB, BST2, EXOSC4, SELENOT, MAP1B, ACSM3, RMND5A, DDA1, NOMO3, MDN1, ECT2, ELK3, CIB1, CFAP298, WDR45B,
ODF2, ARHGAP22, SPRED2, MCM10, DPAGT1, CENPF, BAMBI, LRRC47, TIMM23, KIF11, BEX4, NOTCH2NLA, NUP107, ARF6, LYPLA1, CMC2, EIF2B3, POLQ, PRPS1, CSNK2A1, ELF1, GARS1, PDIA5, SERPINB9, ARPC4,
ANKRD55, NUP88, CAMSAP2, ARPC2, SET, CHCHD2, S100A11, PARL, SETD5, YES1, RPP40, ME1, GLO1, SF3B5, OPA1, ITM2A, RRP7A, RTN2, PNN, W26593, GLRX3, TMED5, MAP2K1, NQO1, JUN,
DCTD, MMD, RRM2, RABGGTB, PPP5C, PRDX1, SLC31A1, ISOC2, LEPROTL1, PLEKHB2, ARF3, PDE4DIP, NCBP1, KYAT3, MPZL1, RHOH, CCNB1, FAM162A, TIMM13, HNRNPA0, TNFRSF10B, MAK16, VDAC1, MTRR, CFAP20,
FTSJ1, TNFAIP8, NAT10, CBX1, FAM171A1, SLC26A2, MAGOHB, NAE1, POLR2D, ATIC, AIMP2, C11orf24, AHCYL1, CDC123, NUP93, PPRC1, PPP2R2A, CENPA, LOC283683, CCDC86, PSMA6, SRRM1, MRPL3, PGD, DHCR7,
WDR45, ACTR2, LARS2, MYL12A, UTP18, DDX5, BMP2K, ANXA7, EIF2B2, MSRB1, MGAT5, LRFN4, MANF, ATP6V0A2, IVNS1ABP, CD33, PELI1, UCK2, IFT57, IFITM2, CXCL3, PFDN6, PTPN1, RPS19, NOP10,
CKLF, IRF3, SLC39A14, JPT1, MKI67, PALS2, G3BP1, STRAP, RBM28, IMPA1, LARP4B, UPF3B, ERAL1, IQGAP1, PSMB3, SERBP1, TPST2, WASHC4, SLC7A5, CDK1, KATNB1, NOL7, UBXN4, SRPRB, GALNT1,
CAPG, CKS1B, EZH2, FLNB, ARPC1B, MROH7, CREM, DNAJA2, TOMM40, LRRC8B, ESYT1, CKS2, CD24, NCAPD3, AKAP11, SLC7A6, CBFB, HSPE1, BOP1, TARS1, INSIG1, EGFL7, SSR1, RIOX2, PWP2,
PIK3CB, BF112006, JUND, NDUFAF1, ACLY, PIM1, ZNRD2, CCNB1IP1, TNIK, SEC23IP, BDH2, CEBPZ, HIGD1A, CACYBP, LRP12, TIPRL, SINHCAF, ANKRD11, GRSF1, NEMP1, EED, IARS1, CAP1, DPM1, TFB1M,
SLC7A1, DFFA, SDAD1, PLCL1, CCDC59, GNL2, DAPK1, TOP2B, SEC23B, PSME3, LPIN1, MAPK6, NPM3, P2RX5, MRPL23, POLD2, HNRNPA2B1, GRK6, STARD8, SF1, WDR46, NUDT6, HSPA9, MCFD2, EIF4A1,
TIMM10, RAI14, KLHDC10, DENND5A, SERPINB1, YBX3, TBXA2R, EML4, CNIH4, DCTN5, SLC38A2, CMTM6, CDCP1, RAB11FIP1, TMPO, ZNF593, NOS3, RFX5, BZW1, RRP12, DNAJC10, TPI1, YIF1A, PDIA6, TMEM135,
BYSL, CYREN, HHEX, MIF, ALG5, EMC8, RMC1, YWHAZ, ZNF451, MRPL12, GFPT1, SNRPA, COMT, EHD2, GALE, MTDH, E2F5, PEA15, VAPA, SLC6A6, THOC2, NUP58, SPCS1, SRPK1, DHX16,
CD52, NSDHL, CTH, CCT7, PTHLH, NAB2, FABP5, HEATR1, NFE2L2, GOT2, HJURP, 220494_S_AT, FDPS, DESI2, CHD7, BCAP31, SAP30, NHP2, MYC, UTP25, IL10RA, C8orf33, SGK1, SEL1L3, SMYD3,
HSPA6, PIGA, DDX21, LOC595101, DDIT4, BTN2A1, G6PC3, CDC25B, CCT5, IRAK1, GTF2H1, PGK1, TPP2, SEPTIN11, NGLY1, SLC5A6, CCDC47, WDR74, PMP22, SUB1, PSENEN, MTX2, GTF2H2C_2, DEF8, PDCD11,
SARS1, KIF14, UBE2L3, KARS1, TXN, PPID, C1QBP, LSG1, PUF60, NEK3, MCTS1, TMBIM6, EIF4G1, PPP2CB, 216583_X_AT, POLR2H, DDX46, TRMT61B, CD47, GLUD2, HSPA4L, ABCF2, DTYMK, NUP205, MAD2L1,
FOSL1, AF130102, GFUS, ARHGAP6, RRP9, CD53, PSMD11, SSB, HES1, LYN, CDC42SE1, ACAT2, XRCC5, SAE1, HNRNPAB, FAM86B1, MAPKAPK5, URB1, FKBP1A, CAAP1, VEGFA, MCL1, IFITM1, TRIB3, COCH,
ABCF1, RBM14, MRPL13, TSLIG3A, DIAPH1, TPM4, CLPP, GLUD1, EPB41L2, CETN2, VRK1, PRC1, LY6E, AFG2B, ZNG1F, NLE1, PPP1R26, EFHD2, HMMR, LONP1, OGFOD1, SPTBN1, SNRPA1, TIMM17A, MPHOSPH6,
GNB1L, SNRPB, EBP, SETP4, CCNA2, 216532_X_AT, ELOC, CHORDC1, LZTFL1, KLHL7, TMED2, MRPL17, ARL4A, MCMBP, SLC2A14, FMNL1, TRIM27, LEPR, SPCS3, MIPEP, ADD3, SAR1A, PRPS2, RNF24, TXNRD1,
COPS2, HNRNPD, RUVBL1, PPP2CA, CDC42, PDHX, MYCBP, DNAAF5, PTGDR2, NUP155, HMGCR, 216565_X_AT, DNAJC12, ALDH1A2, PWP1, HMGB1, TAF5, GAL, PAK1IP1, PRR16, GGPS1, TRIP13, EDEM1, CNBP, PMPCA,
GADD45GIP1, NAA15, IER3, PDE2A, TSN, TFPI, NCAPG, DGUOK, RPL39L, VAMP4, ST6GAL1, CCND2, DDX10, SCARB1, CYP51A1, ACTN4, ACVR1B, TMEM147, LAS1L, DLAT, MACF1, CUTC, FASN, MRPS35, FCHO1,
HSP90AB1, LEF1, NEK2, MRPS12, RAB31, EIF4EBP1, SSBP1, RAD51C, ATR, WDR18, MRTO4, PGRMC1, NSUN5P1, LOC100271836, CALU, PRPF40A, RAN, APIP, HNRNPA3, TMEM160, POMP, RSL1D1, SMAGP, TAF9, GMPPA,
SMARCC1, TSNAX, NUDT3, DERL1, POLR2F, KPNA2, PFN1, CDCA3, FDXR, JAK1, CORO1A, POLRMT, NACC2, POLR3G, GPN3, CSNK1E, PUM3, ALDOA, ARG2, DNTTIP2, RRN3, DGKZ, AK4, NOL11, STC2,
MAP3K7, FNBP1, EHD4, PMM2, ETNK1, RPF1, TOP2A, INTS9, MRPS22, NUTF2, TIMP1, TBL1X, POLR3D, DNMT3B, DCTPP1, W87688, MRPL24, TP53BP1, MBNL2, UCHL3, ADAM10, ARPC5L, CHAC1, NCBP2, REXO2,
NUDT15, DEGS1, ACTR6, TMED9, UCHL5, ECD, NDUFS1, LDHB, ITGA5, RBM19, ATP1B1, MARS1, GTF2A2, CENPE, CCDC85B, POLR1C, HNRNPM, UTP3, RIT1, DLGAP5, MYL12B, TCERG1, SDF2L1, SPC25, ID3,
EIF3M, GORASP2, MIR1244-2, LPCAT4, GABRE, MRPL42, LMNB1, TMX2, MDH2, NUDC, SLC25A15, FARSA, EMG1, DDIT3, TMSB4XP8, CISD1, NDUFAF4, TNFRSF1A, PRKRA, NME1, CYB5B, DBI, NET1, ETV4, GDF15,
RRP1B, NRIP1, IFT88, KRT10, PRPF19, IER2, NME7, MTF2, PTP4A1, IFRD1, PRKCB, AMD1, DEPDC1, TGFB1, ARID5B, IFNAR2, MRPL58, CHUK, TSFM, OSBPL3, TAF1D, SLCO4A1, FADS1, FGF13, PCK2,
PSMD7, DHX15, HSPA4, PPAT, GRPEL1, PAK2, C2CD2L, SYNCRIP, SART3, RPLP2, KRT18, PRMT3, LGALS8, AQR, KIF2A, MRPL49, ADO, AMFR, MAGOH, AURKB, KIF20A, FAM3C, LSM7, PLTP, PRPF4,
TUBA1B, PSRC1, MBD2, MSN, PHACTR2, POLR2E, RFC3, HSPA8, PFDN2, CUL3, VCL, YME1L1, PSMA3, HK2, NARS2, CARD9, BTG3, RAP2B, NMT1, TNPO1, DDX24, ERI3, DLK1, PARP1, SPATS2L,
RPS26, ATF3, NDUFAF3, DDX50, CXCL8, LOC728026, NXT1, CFH, CALB1, PLK1, F12, NAMPT, SPOUT1, SEC61G, SLC38A1, SNRPE, EIF4A3, PTP4A3, VAMP8, VASP, ARHGDIA, LRP8, PER2, TRIT1, SLC25A13,
FOS, PDGFA, QKI, URI1, SF3A3, TSR1, SDHB, CD69, CAB39, NSUN5, MCAM, RAB5IF, MSMO1, ARHGAP25, CARM1, TRA2B, ZNF175, BCAT1, RANBP2, NQO2, TOMM6, TACC3, APOBEC3B, PBK, U88968,
SLC19A1, TDG, DLEU2, CISH, CDC45, TAGLN2, GTPBP4, CYB5R4, FGFR4, SERP1, HSPH1, STOML2, ERCC6L, INHBE, NFATC3, ACTG1, RUVBL2, VIM, PRR7, TUBB2B, SMCO4, SMURF2, ZPR1, TIMM10B, RPN1,
ILF2, TUBB, SRSF1, NOP56, YRDC, HOXB2, ZNHIT6, PKM, CBS, HAUS7, ANP32E, SLC16A1, GOLT1B, AMIGO2, H2AZ1, TBL3, IGF1, H3-3B, GTSE1, SOCS1, PSPH, IDI1, SLIRP, SACS, NUP153,
HMGCS1, EIF2S1, VDAC2, TAOK3, ORC5, CCPG1, NIPA2, CXCL2, DCAF17, TMX1, ITPA, GRAP2, SYNGR3, DENR, PANK3, UTP14A, ETV5, BRIX1, ALG3, GTF3A, PLAU, WARS1, DDX18, TFB2M, GATA2,
RNASEH1, PHACTR1, IPO7, ANTKMT, IDH3A, PRMT5, TRAF5, CFL1, CDC25C, GSS, HERPUD1, ANXA1, CDC20, GART, STK26, RCC1, KIF2C, CTPS1, ZC3H15, SFPQ, MRPS28, PTTG3P, PSME2, ICAM1, POLR2B,
SLCO4C1, XBP1, GLS, ASPH, SRPRA, DNAJA3, IFITM3, FDFT1, DPY19L1, MRPL4, RHOG, LAPTM4B, RAB5A, FBL, TRPV2, CIRBP, NDC1, CRY1, ACSL3, CNDP2, EXOSC8, TGIF1, CDR2, SLC35G2, ADAM17,
TWNK, POLR2K, KRT8, EIF2B1, RYBP, MTIF2, SAR1B, CELF2, FDX1, BAK1, CEBPD, MARCKS, HMGN4, HOMER1, AHSA1, UBE2D2, UBE2S, PTGES2, PCYT2, SRSF10, SNAPC5, KCNK5, TMSB10, DAB2, WSB1,
CFLAR, BUB3, BCAS2, TAF1A, RBM47, PTP4A2, DDX39A, MAFF, AMPD2, UTP11, ZNF217, FH, DNAJB9, LSM5, HSP90AA1, PDIA3, NEFH, POLG2, GLA, MTHFD2, PMAIP1, LMBR1L, NOP2, STRA13, CGGBP1,
LCP2, ATP2A2, WDR77, ACTB, IPO4, ECM1, GPI, CCT6A, ERF, FCGR2C, CRLF3, SPAG9, ZMPSTE24, TSC22D2, ZNF713, NPC1, RANBP9, MORF4L2, EIF1AX, RPS11, C9orf78, EGLN3, PNO1, RANBP1, BET1,
RPAP3, SSRP1, TOR1A, UTP6, FOXL2, PTPN7, PTGER3, HSPA5, EMC7, MRPL52, CIAO1, UMPS, LSM4, AA243143, HNRNPDL, DHCR24, ELOA, GMFG, NOC2L, NDUFC2, DAZAP1, MRPS7, NIBAN1, EIF3J, NGDN,
ATG101, PSAT1, SUPV3L1, SLC35B1, BIRC5, RHOB, HDHD5, MRPL15, POP7, PPP2R5A, COG8, ACOT7, SLC29A2, PLXNA1, GABBR2, GTF2E2, TMEM185B, HSPA13, ID1, CETN3, USP3, LIMA1, GNL3, AASDHPPT, DHRS2,
SORT1, ZNF706, SACM1L, CSE1L, ETV1, TCP1, SEC23A, SLC20A1, FUS, KLF6, ASL, RSL24D1, UBE2E1, ASPM, MACROH2A1, SSBP2, BOLA2B, MYB, PPP4R1, UBE2N, TERF1, PSMD14, KIAA0930, KNOP1, MCCC2,
NFIL3, EXOSC2, TPX2, PRNP, HNRNPH3, HSBP1, PEX3, ASNS, EIF4E, CARS1, PSMD12, ATG5, THAP9-AS1, BUB1B, NOP16, FAM216A, AARSD1, IMP4, URB2, DNM1L, SPDL1, SMN2, EIF4G3, INHBC, SLC7A11,
SH2B3, COA4, SPTAN1, RFWD3, RABEPK, IL2RG, UAP1, CDCA8, EIF6, GGA1, EIF5B, SOCS2, MRPL16, RDH11, ACBD3, NR2F2, PUS7, BCL2L1, CHD1, DNAJB6, BCLAF1, POGK, MRPL19, SCD, GLRX2,
ITPR1, CAVIN2, NDFIP1, NDUFAB1, RPL10, CDKN3, YARS1, SLC27A5, MAST4, NUP98, G3BP2, CEBPG, BLMH, CCT3, SPRY4, ASCC1, POLR3E, RAC2, PDSS1, ENO1, YKT6, HAT1, CCNH, EBNA1BP2, GPSM2,
CDK2AP1, CEP43, SNRPF, CALR, PPP1R14B, INPP1, STIP1, RCOR1, DDX42, CLNS1A, MCUR1, CYCS, MYBBP1A, TTC27, KCTD5, HYOU1, ZPR1P1, FNDC3B, PSME4, TUFM, HAX1, TMEM231, TGDS, TMED10, UBE2G2,
GOT1, PRDX4, SHMT2, MIR21, HSPD1, DDX19A, LCP1, HLA-E, NIPBL, CEP55, LBR, NUCLEOLIN, THUMPD1, PAICS, TUBB4B, WDR1, RNF44, PRMT1, VAV1, SETD3, TRIB1, AP3M2, PTGES3, ENOPH1, LAPTM5,
INSIG2, CTSC, NAPG, COA3, PTBP1, RAB8B, YWHAB, SRGN, BZW2, DPH2, CLIC1, CTSH, FN1, ACSL4, PTTG1, ABT1, RALA, SLC35F2, TRAM1, FCGR2A, CASS4, IDS, LSR, MORC2, GEMIN6,
LRRC8D, PA2G4, SSR3, PDCD5, SLC1A5, RPS6KA3, RRAS2, SRM, NTS, FKBP4, PEMT, PI4K2A, UBC, HARS1, POP5, SEPHS1, STAT3, BCL2, EVA1B, TMEM97, TCOF1, TMEM177, GRK2, PAPOLA, RNPEP,
GRB10, TRAPPC4, TM6SF1, FLNA, GBE1, CEBPB, ABCE1, SUMO1, MRPL2, LGALS1, SNRPD3, MLLT11, PIM2, HSPA14, WDR3, ATP5MC1, XPOT, TNFRSF21, GIN1, P4HA1, RCHY1, PRKCI, FASTKD4, ELP5, STOM,
NTRK1

Study: GDS3046
